# Gefitinib DB00317 human GSE53180 sample 3474

Organism: Homo sapiens
Source: Enrichr library Drug Perturbations from GEO
Set type: genes differentially expressed after treatment with a drug or compound
Resource: http://www.ncbi.nlm.nih.gov/geo/

Up-regulated or higher (173):
ATP5MK, TMEM106C, NPAS3, COXFA4, GTF3A, NDUFB2, ANAPC11, MIF, RPS11, ATP5PD, RPL39, DNM1P35, SNHG32, SH3BGRL3, RPLP1, RPS17, RPS20, EIF1, ELOC, BOLA3, OCIAD2, TPSG1, COX8A, PRDX5, ELOB,
RPS27, RPLP0P2, SYCE1L, IFITM2, GUK1, FLJ22184, LCE1D, RPS19, RPL13AP3, TMA7, BHLHE40, RPL8, MDK, CACNA1I, RPS2, HCN2, PFN1P2, ADIRF, RPL11, S100A6, RPL36, TMEM258, TFF1, ROMO1, ADAMTS7,
PRSS3, RPLP2, ATP6V0C, HCN4, BCAP31, DLGAP3, RPL38, NDUFA3, TOMM7, FAM193B, EPOP, RPS12, DSTN, BCL3, RPL28, PARP10, RPS10P7, SERF2, GLI4, SELENOH, KLF6, ALDOA, ATP5ME, NME2, UQCRB,
FTHL17, MZT2B, GPI, COX6C, RPL35A, OAZ1, PRSS2, DRD4, TMEM158, MAFG, ATP5F1E, TXN, GAPDH, LOC338620, MICOS10, CYP51A1-AS1, FTH1, RPS2P32, CKS1B, COX6A1, TUBA1B, HLA-DRB5, CD63, B2M, GSTP1,
SPINT2, STMN1, RCOR2, RPL30, S100A10, CDC42EP5, CYB5R3, NPC2, NDRG1, RPS15, RPS24, UBL5, JUN, RPL36A, HLA-G, CSTB, IFITM5, RPL37A, CDK2AP1, TRMT112, GPX1, RPS21, HLA-C, NDUFA1, RPL41,
BRK1, HINT1, OST4, SRP14, HOXA3, TBCA, NME1, KRT10, HES7, RPS28, MYL12A, RPL12, RPS8, GEM, PPP1R14B, ANXA2, IFITM3, SNORA7A, MT1A, TK1, LCE5A, GPR153, DBI, ACADVL, SOD3,
BCAM, APRT, RPL37, GALR3, ZNF579, RPS18, PHOX2A, UBA52, BEX3, ATP5PF, RPSA, UQCRQ, GCNA, COX5B, RPL32, RTRAF, UQCR11, RPL18A, RANBP1, COTL1, B3GNT5, PPDPF, RPL35

Down-regulated or lower (427):
FGFBP1, IFIT1, H4C2, GRB2, HSPE1, SAC3D1, LOC644936, HAX1, INHBB, ATP5MC2, RPLP0, NOP16, SNRPF, NUCLEOLIN, NPM1, ODC1, EXOSC4, MLH1, HSD17B10, TAP1, TUBA4A, MRPL58, PSMA6, PPIF, HNRNPA1,
DAP3, SDF2L1, FADD, PSMA5, RBM5, DKK1, SQLE, CSE1L, NGDN, DNTTIP1, NDUFA8, TSPAN5, DDX27, RPL22L1, TIMM17A, ZWINT, DDX39A, PLAT, NDUFB4, S100A16, PSMA1, MRPS25, H3C4, MYO1C, MED4,
PIGC, NBPF3, XKR8, ATP5F1A, H3-4, PPP1R35, H2AZ1, TMEM70, RTN4, LDHA, H3-5, FTSJ3, PPA1, UROD, CD59, H2AC20, RPL23, PUF60, LMNA, MANF, SLC35E4, MRPL14, MET, MRPS26, PSMA3,
ORAI1, NCOR2, C6orf62, EBNA1BP2, KRT18, COX16, PSMC1, CKAP4, ADAM19, RRP8, PSMC2, LGALS3, GDF15, DIABLO, NUP85, THOC3, SHISA3, HSPD1, FBL, MRPL20, CCT5, HERPUD1, LRRC59, RPL3, TUBB3,
CALM2, NPIPB3, COA4, EHD1, EIF4A2, RACK1, LSM7, SLC38A2, CNPY2, MRPL18, RPS7, MRPL36, MRPL32, NR2F1, EIF3D, CTPS1, CDCA8, SMPD4, CTDSP1, SLBP, ZNF727, RIC8A, MRPL34, MAGED1, HSP90AA1,
SLC25A5, SLCO4A1, TUBA3D, KPNA2, KIFBP, HSPH1, NPIPB6, AKAP1, CNP, PSMD1, PNMA1, GMNN, KRT19, ZNF503, VEGFC, PRRC2C, ZNF672, DDX23, SLC16A3, EIF3M, SMARCA4, NIF3L1, SNAP47, FAM156A, PSMB5,
COPS5, TNFRSF12A, SS18L2, JAGN1, RRS1, ISG15, PPIA, ZNF706, RAX2, ID2, DKC1, SGSH, TRMT10C, ALPK1, TRAPPC4, CDCA5, PCNA, H2AX, DCAF13, IER3, MRPL55, KTN1, RPL36AL, RPL6, MRFAP1,
RPL10A, CCDC86, BCAR3, ADRB2, DYNLL1, G0S2, WDR6, MCM7, PTRH2, PSMB1, TLE1, H2AC12, ERH, FJX1, PSMC6, MRPL27, PGRMC2, CDH11, MAPK1IP1L, TRAM1, EIF4E2, H3C2, TSFM, MSH6, BRI3,
RFC4, NOL7, PXN, VIM, DNAJA1, PRDX1, PHB2, PDCD6, TNFRSF21, SRPK1, CCT3, TUBB6, TUBB4B, POTEF, PARP1, VIRMA, CCT7, NXT1, EIF4A1, SYNGR2, F8A1, CCT2, EIF3E, H2AC21, RRP36,
RAB5IF, PTX3, LONP1, CCT6A, PNP, MRPS28, ACTG1, SCRIB, YIF1A, PWP1, PABPC1, MAGEF1, CLIC1, NBPF15, UQCRFS1, GEMIN6, ITGA6, YWHAQ, EPRS1, ASNS, PDZD7, USP9X, NR2F2, RARS1, SNRPD1,
TMSB4X, TUBB, MRPS2, BCL2L12, IMPDH1, IFFO2, CTSA, WASH2P, TXNL1, LOC100505502, DDX1, DYNC1H1, SLC25A3, MAEA, FSTL1, PTCD1, SUCO, SCYL1, SNRPE, RBM25, H1-3, EMG1, NOP56, AMD1, EFNB1,
PPP1CC, NUP62, MCM6, LOC100130331, ATP5MC3, HAUS8, NOL3, POP7, RPL36AP40, KPNB1, HMBS, ECI2, NOP58, ILDR1, MX1, UBC, GCN1, MYL6, MAT2A, SIX1, SEC11A, HNRNPM, MRPL9, DHX36, SSR2,
PLAU, HSPA8, IER2, THOP1, H4C3, SRSF2, VCL, ELAC2, AIFM1, MFN2, GGT6, U2AF1, PHRF1, GPRC5C, TKT, SUMO2, MCM3, MGC10814, SLC52A2, H3C13, PAGR1, H4C13, NBPF10, MRPS12, MMADHC,
SEPTIN9, YWHAB, SF3B5, PRNP, AURKAIP1, TUBA1C, CKS2, BLVRA, H2AC25, SLC20A1, NBPF11, EBP, CAPN2, BEST1, SRSF5, MRPL16, DUSP6, MRPL13, MTHFD1, MRPS18B, SRSF3, VCP, H3-3B, CAV1, TUBA1A,
SEC13, HOXB13, CCT4, H2AC14, H3-3A, PSMA2, SQOR, MVD, C1QBP, RDH11, P2RY2, COX14, CDK1, ZNRD2, MAL2, PSMD14, EIF4G2, GLRX, HAT1, METTL13, H2BC12, FUT6, C1orf35, DDX5, HMGB2,
SOX4, MRPS18C, BRD2, AREG, RPS4X, CCN1, VHL, ERGIC2, PPP2R5E, NPIPB5, ANKK1, EFTUD2, MALSU1, MRPS6, SUPT4H1, RPL7A, PCBP1, H3C3, ILF2, CCDC12, NEFL, EIF4A3, CLTC, EIF3A, TFRC,
PODXL, TIMM8B, KLC3, XYLT2, SNAPC2, DNAJC9, RPL24, EIF6, GNL3, FZD8, ID1, NPEPPS, TARS1, GAR1, GRN, NBPF19, GINS2, PHF13, CDKN2C, TIMM9, UBOX5, TRIB1, NDUFV2, RGS2, EIF3J,
TMEM121, ZBTB45

Study: GSE53180
